Organism: Homo sapiens
Source: Harmonizome dataset CMAP Signatures of Differentially Expressed Genes for Small Molecules
Set type: small molecule perturbation
Association: gene-small molecule associations by differential expression of gene following small molecule perturbation
Measurement: gene expression by microarray

Increased expression (100):
ACE, GJA4, ZBTB6, AMPD3, JAK3, IL1RN, IL10RA, ZNF287, LILRB3, LIPG, PLK4, MMP14, CRHR2, SAYSD1, INKA2, MLLT10, FBXO22, ATF7, MC5R, DSCC1, LIMK2, CEMIP, GPR19, KAT8, CHRNG,
LIMD1, MEAK7, ANGPTL2, PIK3R5, BLTP1, SGCD, GRM1, ACTA1, VPS9D1, GABBR2, MYEF2, LOC100294391, ARTN, BCAT2, CNR2, DKFZP434C153, FANCA, ATP2A3, SUV39H2, MUC13, PALM, CD33, NRP1, DOCK6, AKAP13,
POU2F3, ESR1, CCDC57, CRTC1, ANKRD26, DTNA, RPH3A, EBF2, TET3, MMP10, TAOK2, SLC30A4, ENTPD1, BAIAP2, HLA-DRB1, ZFP36L2, GPD2, KLF13, RASA3, TLK1, EPB41L5, SYNGR4, PCDHB3, INO80D, ITIH3,
GPER1, PLEKHS1, BBC3, KCNJ2, PCOTH, GSTM5, SEMA4F, REM1, ONECUT2, EGR1, CPZ, PRKCE, LTB4R, PTPN11, COBLL1, MTOR, CRAT, RAB6B, HAAO, MST1L, CREB3L1, MAP4K1, RASL11B, OR3A3, DNAJB12

Decreased expression (98):
- ABCC2 (ATP binding cassette subfamily C member 2)
- AHSG (alpha 2-HS glycoprotein)
- AK5 (adenylate kinase 5)
- ALPK3 (alpha kinase 3)
- APOBEC2 (apolipoprotein B mRNA editing enzyme catalytic subunit 2)
- ARHGAP24 (Rho GTPase activating protein 24)
- ASB13 (ankyrin repeat and SOCS box containing 13)
- ATAT1 (alpha tubulin acetyltransferase 1)
- AURKC (aurora kinase C)
- C3 (complement C3)
- C9orf40 (chromosome 9 open reading frame 40)
- CARD8 (caspase recruitment domain family member 8)
- CCDC7 (coiled-coil domain containing 7)
- CDH19 (cadherin 19)
- CES3 (carboxylesterase 3)
- CFAP69 (cilia and flagella associated protein 69)
- CHRM3 (cholinergic receptor muscarinic 3)
- CHRNB2 (cholinergic receptor nicotinic beta 2 subunit)
- CHST8 (carbohydrate sulfotransferase 8)
- CLCA1 (chloride channel accessory 1)
- CNPY4 (canopy FGF signaling regulator 4)
- CNTN1 (contactin 1)
- COLGALT2 (collagen beta(1-O)galactosyltransferase 2)
- CYB5R2 (cytochrome b5 reductase 2)
- CYP2W1 (cytochrome P450 family 2 subfamily W member 1)
- DNAJA4 (DnaJ heat shock protein family (Hsp40) member A4)
- DNM3 (dynamin 3)
- EGFL7 (EGF like domain multiple 7)
- ENTREP1 (endosomal transmembrane epsin interactor 1)
- EPN1 (epsin 1)
- ERCC4 (ERCC excision repair 4, endonuclease catalytic subunit)
- FAAP100 (FA core complex associated protein 100)
- FAM120C (family with sequence similarity 120 member C)
- FBXO46 (F-box protein 46)
- FKRP (fukutin related protein)
- GNG7 (G protein subunit gamma 7)
- GPRIN2 (G protein regulated inducer of neurite outgrowth 2)
- H1-3 (H1.3 linker histone, cluster member)
- HAO2 (hydroxyacid oxidase 2)
- HPN (hepsin)
- HYI (hydroxypyruvate isomerase (putative))
- IL2 (interleukin 2)
- IL22 (interleukin 22)
- INE1 (inactivation escape 1)
- KLF3 (KLF transcription factor 3)
- KRT9 (keratin 9)
- LIME1 (Lck interacting transmembrane adaptor 1)
- LMO7 (LIM domain 7)
- LMTK1 (lemur tail kinase 1)
- LMTK2 (lemur tail kinase 2)
- LSM14B (LSM family member 14B)
- LY86 (lymphocyte antigen 86)
- LYPD3 (LY6/PLAUR domain containing 3)
- MARK1 (microtubule affinity regulating kinase 1)
- MC1R (melanocortin 1 receptor)
- MDM4 (MDM4 regulator of p53)
- MLC1 (modulator of VRAC current 1)
- MLYCD (malonyl-CoA decarboxylase)
- MPP3 (MAGUK p55 scaffold protein 3)
- MYOZ3 (myozenin 3)
- NFIX (nuclear factor I X)
- NOCT (nocturnin)
- NT5M (5',3'-nucleotidase, mitochondrial)
- NTSR1 (neurotensin receptor 1)
- PC (pyruvate carboxylase)
- PCDHA9 (protocadherin alpha 9)
- PIN1P1 (peptidylprolyl cis/trans isomerase, NIMA-interacting 1 pseudogene 1)
- POLL (DNA polymerase lambda)
- PRAMEF10 (PRAME family member 10)
- PRELID3A (PRELI domain containing 3A)
- PRF1 (perforin 1)
- RNF126P1 (ring finger protein 126 pseudogene 1)
- RPRM (reprimo, TP53 dependent G2 arrest mediator homolog)
- SCARA3 (scavenger receptor class A member 3)
- SCD5 (stearoyl-CoA desaturase 5)
- SCIN (scinderin)
- SIX3 (SIX homeobox 3)
- SLC10A1 (solute carrier family 10 member 1)
- SLC16A6 (solute carrier family 16 member 6)
- SLC3A1 (solute carrier family 3 member 1)
- SLC9A2 (solute carrier family 9 member A2)
- SNRPN (small nuclear ribonucleoprotein polypeptide N)
- ST6GALNAC2 (ST6 N-acetylgalactosaminide alpha-2,6-sialyltransferase 2)
- TCP10L3 (t-complex 10 like 3 (pseudogene))
- TESPA1 (thymocyte expressed, positive selection associated 1)
- TEX15 (testis expressed 15, meiosis and synapsis associated)
- TIGD6 (tigger transposable element derived 6)
- TMEM74B (transmembrane protein 74B)
- TRAC (T cell receptor alpha constant)
- TRIM25 (tripartite motif containing 25)
- TRPV1 (transient receptor potential cation channel subfamily V member 1)
- TSC22D4 (TSC22 domain family member 4)
- VGF (VGF nerve growth factor inducible)
- VGLL3 (vestigial like family member 3)
- ZCWPW1 (zinc finger CW-type and PWWP domain containing 1)
- ZNF197 (zinc finger protein 197)
- ZNF574 (zinc finger protein 574)
- ZNF747 (zinc finger protein 747)

Gene set: nefopam-3730
